Organism: Homo sapiens
Source: Enrichr library LINCS L1000 Chem Pert
Set type: genes differentially expressed after treatment with a drug or compound
Resource: https://clue.io/

Up-regulated or higher (83):
- ABCC4 (ATP binding cassette subfamily C member 4 (PEL blood group))
- ADAM28 (ADAM metallopeptidase domain 28)
- ADGRG6 (adhesion G protein-coupled receptor G6)
- BHLHE41 (basic helix-loop-helix family member e41)
- BICC1 (BicC family RNA binding protein 1)
- BMP2 (bone morphogenetic protein 2)
- CAMK2N1 (calcium/calmodulin dependent protein kinase II inhibitor 1)
- CANX (calnexin)
- CCN2 (cellular communication network factor 2)
- CCNG2 (cyclin G2)
- CD9 (CD9 molecule)
- CDH11 (cadherin 11)
- CEACAM6 (CEA cell adhesion molecule 6)
- CFB (complement factor B)
- CHGB (chromogranin B)
- CHN1 (chimerin 1)
- CITED2 (Cbp/p300 interacting transactivator with ED-rich tail 2)
- CTSZ (cathepsin Z)
- CYBRD1 (cytochrome b reductase 1)
- DAB2 (DAB adaptor protein 2)
- DEPP1 (DEPP autophagy regulator 1)
- DHRS9 (dehydrogenase/reductase 9)
- DUOX2 (dual oxidase 2)
- EIF4B (eukaryotic translation initiation factor 4B)
- EPCAM (epithelial cell adhesion molecule)
- ETS2 (ETS proto-oncogene 2, transcription factor)
- FARP1 (FERM, ARH/RhoGEF and pleckstrin domain protein 1)
- FN1 (fibronectin 1)
- FOXC1 (forkhead box C1)
- H2AC6 (H2A clustered histone 6)
- HACD1 (3-hydroxyacyl-CoA dehydratase 1)
- HDAC9 (histone deacetylase 9)
- HEY1 (hes related family bHLH transcription factor with YRPW motif 1)
- HMGA1 (high mobility group AT-hook 1)
- IGF2BP2 (insulin like growth factor 2 mRNA binding protein 2)
- IRS2 (insulin receptor substrate 2)
- ITGB5 (integrin subunit beta 5)
- JAG1 (jagged canonical Notch ligand 1)
- KRT18 (keratin 18)
- KRT19 (keratin 19)
- LAMA3 (laminin subunit alpha 3)
- LDOC1 (LDOC1 regulator of NFKB signaling)
- LTBP1 (latent transforming growth factor beta binding protein 1)
- MMP11 (matrix metallopeptidase 11)
- NEAT1 (nuclear paraspeckle assembly transcript 1)
- NELL2 (neural EGFL like 2)
- NFKBIE (NFKB inhibitor epsilon)
- NTS (neurotensin)
- P4HTM (prolyl 4-hydroxylase, transmembrane)
- PDK4 (pyruvate dehydrogenase kinase 4)
- PDZK1IP1 (PDZK1 interacting protein 1)
- PIK3IP1 (phosphoinositide-3-kinase interacting protein 1)
- PLXNB2 (plexin B2)
- PRSS23 (serine protease 23)
- PTGS1 (prostaglandin-endoperoxide synthase 1)
- SAT1 (spermidine/spermine N1-acetyltransferase 1)
- SELENOP (selenoprotein P)
- SEPTIN10 (septin 10)
- SERINC3 (serine incorporator 3)
- SLC2A3 (solute carrier family 2 member 3)
- SLC6A8 (solute carrier family 6 member 8)
- SMAD3 (SMAD family member 3)
- SQSTM1 (sequestosome 1)
- SVIL (supervillin)
- TFAP2A (transcription factor AP-2 alpha)
- THBS1 (thrombospondin 1)
- TM4SF1 (transmembrane 4 L six family member 1)
- TNFAIP3 (TNF alpha induced protein 3)
- TPP1 (tripeptidyl peptidase 1)
- TRAM1 (translocation associated membrane protein 1)
- TRIM2 (tripartite motif containing 2)
- TSC22D1 (TSC22 domain family member 1)
- TSPAN1 (tetraspanin 1)
- TWIST1 (twist family bHLH transcription factor 1)
- TXNIP (thioredoxin interacting protein)
- UPK1B (uroplakin 1B)
- VCAN (versican)
- VNN1 (vanin 1)
- WDTC1 (WD and tetratricopeptide repeats 1)
- WNT5A (Wnt family member 5A)
- YPEL5 (yippee like 5)
- ZFAND5 (zinc finger AN1-type containing 5)
- ZMYND8 (zinc finger MYND-type containing 8)

Down-regulated or lower (61):
- PBK (PDZ binding kinase)
- ICMT (isoprenylcysteine carboxyl methyltransferase)
- HNRNPL (heterogeneous nuclear ribonucleoprotein L)
- PTMA (prothymosin alpha)
- EIF5A (eukaryotic translation initiation factor 5A)
- MYCBP (MYC binding protein)
- BNIP3 (BCL2 interacting protein 3)
- ATP5ME (ATP synthase membrane subunit e)
- TOR1A (torsin family 1 member A)
- SNRPG (small nuclear ribonucleoprotein polypeptide G)
- AQP3 (aquaporin 3 (Gill blood group))
- CKS2 (CDC28 protein kinase regulatory subunit 2)
- CA12 (carbonic anhydrase 12)
- RGS2 (regulator of G protein signaling 2)
- ENO1 (enolase 1)
- POLE2 (DNA polymerase epsilon 2, accessory subunit)
- KIF5C (kinesin family member 5C)
- FABP5 (fatty acid binding protein 5)
- MLLT11 (MLLT11 transcription factor 7 cofactor)
- HERC5 (HECT and RLD domain containing E3 ubiquitin protein ligase 5)
- RBP1 (retinol binding protein 1)
- AK4 (adenylate kinase 4)
- COX7B (cytochrome c oxidase subunit 7B)
- KLK11 (kallikrein related peptidase 11)
- ITGAE (integrin subunit alpha E)
- PAICS (phosphoribosylaminoimidazole carboxylase and phosphoribosylaminoimidazolesuccinocarboxamide synthase)
- PHGDH (phosphoglycerate dehydrogenase)
- TMEM176A (transmembrane protein 176A)
- MELK (maternal embryonic leucine zipper kinase)
- CD24 (CD24 molecule)
- PNP (purine nucleoside phosphorylase)
- ADI1 (acireductone dioxygenase 1)
- HOPX (HOP homeobox)
- DTL (denticleless E3 ubiquitin protein ligase adapter)
- NUTF2 (nuclear transport factor 2)
- S100A10 (S100 calcium binding protein A10)
- CCNE2 (cyclin E2)
- HTRA1 (HtrA serine peptidase 1)
- TMEM176B (transmembrane protein 176B)
- TES (testin LIM domain protein)
- ANXA7 (annexin A7)
- TYMS (thymidylate synthetase)
- PTGIS (prostaglandin I2 synthase)
- HSD17B6 (hydroxysteroid 17-beta dehydrogenase 6)
- PPIF (peptidylprolyl isomerase F)
- COCH (cochlin)
- HSPD1 (heat shock protein family D (Hsp60) member 1)
- S100A2 (S100 calcium binding protein A2)
- TUBB4B (tubulin beta 4B class IVb)
- TSPYL5 (TSPY like 5)
- PCP4 (Purkinje cell protein 4)
- SRM (spermidine synthase)
- LSM5 (LSM5 homolog, U6 small nuclear RNA and mRNA degradation associated)
- GCH1 (GTP cyclohydrolase 1)
- HSPB8 (heat shock protein family B (small) member 8)
- SFN (stratifin)
- EGR3 (early growth response 3)
- CSRP2 (cysteine and glycine rich protein 2)
- MT1M (metallothionein 1M)
- PPP1R3C (protein phosphatase 1 regulatory subunit 3C)
- PRDX2 (peroxiredoxin 2)

Gene list: LJP007 PC3 24H-INK-128-0.12
